Organism: Homo sapiens
Source: Enrichr library LINCS L1000 Chem Pert
Set type: genes differentially expressed after treatment with a drug or compound
Resource: https://clue.io/

Up-regulated or higher (50):
AAK1, ABHD2, ABR, AGL, AHCYL2, ALDH3B1, AQP1, ATP5F1D, ATP6V0A1, AURKA, BRD3OS, CAT, CCKBR, CCNC, CD47, CHRNA3, CPNE3, CTNNAL1, CYLD, DNTTIP2, FSD1, HACL2, HEMK1, HMGA2, HNRNPL,
IFNAR1, IL6ST, INF2, IPPK, KLHL27, LAMB4, LOC100505650, LOC100507009, LSM14A, MARS1, NR0B1, NR0B2, OGT, PAGR1, PLA2G2E, PTPRC, RELB, SLC26A1, SMAD3, SMYD3, TIMM9, TM4SF1, TMT1A, WASHC3, ZKSCAN5

Down-regulated or lower (42):
- EHMT1 (euchromatic histone lysine methyltransferase 1)
- CASP10 (caspase 10)
- URI1 (URI1 prefoldin like chaperone)
- LPGAT1 (lysophosphatidylglycerol acyltransferase 1)
- ADA (adenosine deaminase)
- ATP5PD (ATP synthase peripheral stalk subunit d)
- DDX19A (DEAD-box helicase 19A)
- ASGR2 (asialoglycoprotein receptor 2)
- KLHL22 (kelch like family member 22)
- APOC4 (apolipoprotein C4)
- ATXN7L1 (ataxin 7 like 1)
- CPS1 (carbamoyl-phosphate synthase 1)
- CCL5 (C-C motif chemokine ligand 5)
- XPO7 (exportin 7)
- FAM149B1 (family with sequence similarity 149 member B1)
- GATA3 (GATA binding protein 3)
- CSNK1A1 (casein kinase 1 alpha 1)
- CPNE6 (copine 6)
- UTP25 (UTP25 small subunit processome component)
- NTRK2 (neurotrophic receptor tyrosine kinase 2)
- IL12A (interleukin 12A)
- KIRREL1 (kirre like nephrin family adhesion molecule 1)
- ECEL1 (endothelin converting enzyme like 1)
- LHFPL6 (LHFPL tetraspan subfamily member 6)
- JMJD7 (jumonji domain containing 7)
- CRB1 (crumbs cell polarity complex component 1)
- CD40 (CD40 molecule)
- ASS1 (argininosuccinate synthase 1)
- ASIC2 (acid sensing ion channel subunit 2)
- CDK10 (cyclin dependent kinase 10)
- ARPC4 (actin related protein 2/3 complex subunit 4)
- ATP6V1E1 (ATPase H+ transporting V1 subunit E1)
- CLN5 (CLN5 lysosomal BMP synthase)
- CHRNB1 (cholinergic receptor nicotinic beta 1 subunit)
- ABAT (4-aminobutyrate aminotransferase)
- AKR1C1 (aldo-keto reductase family 1 member C1)
- VIPAS39 (VPS33B interacting protein, apical-basolateral polarity regulator, spe-39 homolog)
- MYBL2 (MYB proto-oncogene like 2)
- YJU2 (YJU2 splicing factor homolog)
- AK2 (adenylate kinase 2)
- ARHGAP35 (Rho GTPase activating protein 35)
- DIMT1 (DIM1 rRNA methyltransferase and ribosome maturation factor)

Gene set: CPC019 MCF7 6H-BRD-K03814443-10.0
